GSE134191 3 V 5 METFORMIN MOUSE
Mus musculus, Enrichr library RummaGEO DrugPerturbations 2025

Study: GSE134191
Set type: genes differentially expressed after treatment with a drug or compound
Resource: https://rummageo.com/

Up-regulated or higher (1090):
Aamp, Abca1, Abcc2, Abcg8, Abhd14a, Abl2, Ablim1, Acacb, Accs, Aco2, Acot9, Acsf3, Acsl3, Acsl6, Acss1, Actr1b, Actr3, Acvr1b, Acvrl1, Adam9, Adamtsl2, Adarb1, Adck1, Adcy9, Add3,
Adgra2, Adhfe1, Aebp1, Agfg1, Agl, Agrn, Aimp2, Aire, Akap7, Akap9, Akna, Akr1a1, Akr1b1, Alcam, Aldh18a1, Aldh1l2, Aldh2, Aldh3b1, Alg10, Alg8, Alg9, Alkbh3, Alkbh4, Alkbh6, Ampd3,
Amz1, Anapc10, Anapc15, Angel1, Ano10, Ano8, Anp32b, Anxa1, Ap1ar, Ap2s1, Ap3m2, Apex2, Apip, Aplp2, Apoe, Appbp2, Arf1, Arfgap3, Arfgef2, Arfgef3, Arhgap42, Arhgap45, Arhgdia, Arhgef16, Arl13b,
Arl6, Armcx1, Armcx2, Armh3, Arsa, Arsb, Art3, Art5, Asah1, Asns, Aspm, Atat1, Atf1, Atg16l2, Atn1, Atp11a, Atp11b, Atp2a2, Atp5f1a, Atp5f1b, Atp5mc2, Atp5me, Atp5mf, Atp5pb, Atp5pd,
Atp5pf, Atp5po, Atp6ap2, Atp6v0a1, Atp6v1f, Atp6v1g1, Aven, Avl9, B4galt1, Bace1, Bag3, Bag6, Bak1, Batf, Bbs5, Bend3, Bhlhe41, Birc2, Bivm, Bltp3b, Bmi1, Bop1, Bpnt2, Brca1, Brd3os,
Bsn, Btbd6, C2cd2l, Cactin, Calr, Canx, Capg, Caprin2, Caskin2, Casq2, Catsperd, Cbarp, Cbr4, Cc2d1b, Ccar2, Ccdc141, Ccdc191, Ccdc28a, Ccdc9, Ccdc97, Ccl25, Ccn2, Ccnl1, Ccsap, Cd302,
Cd44, Cd81, Cdin1, Cdk16, Cdk7, Cdkn2d, Cdyl2, Celf2, Cenpb, Cenpn, Cep131, Cep135, Cep78, Cers2, Cfap119, Cfap68, Champ1, Chchd10, Chmp3, Chst10, Chtf8, Ciao3, Cited2, Clcn4, Clec16a,
Clptm1, Cltb, Cltc, Clybl, Coa6, Col14a1, Col15a1, Col9a3, Commd5, Commd6, Cops5, Cops6, Coq10b, Coq8a, Coq9, Coro1b, Cotl1, Cox10, Cox14, Cox4i1, Cox5a, Cox5b, Cox6b1, Cox7a1, Cox7a2,
Cox7b, Cox7c, Cpe, Cpeb1, Cpne9, Cpt1a, Creb1, Creld2, Cript, Crppa, Cs, Csnk1g2, Ctbp1, Ctcf, Ctdsp2, Ctnnb1, Ctsd, Ctsz, Cuedc2, Cul1, Cyb5d2, Cyb5r3, Cyc1, Cyp26b1, Cyp51,
Cystm1, Cyth2, D2hgdh, Daam1, Daam2, Daxx, Dcaf15, Dcaf5, Dcp2, Dctn1, Ddit3, Ddx41, Degs1, Dennd2d, Derl1, Dgat1, Dhcr24, Dhrs2, Dhx40, Dlec1, Dlg3, Dap3, Dlgap4, Dmac2, Dmac2l,
Dnai1, Dnaja2, Dnajb11, Dnajb5, Dnajc17, Dnajc3, Dnajc8, Dnm1, Dpp9, Dsel, Dst, Dtnbp1, Dtx3, Dus1l, Dusp12, Dusp14, Dusp28, Dynll2, DYNLT2, Dynlt3, Ebag9, Edrf1, Eef1akmt1, Eef1b2, Eef1e1,
Eef2, Efhb, Egr1, Eif2s2, Eif3b, Eif3d, Eif3f, Eif3i, Eif3k, Eif3m, Eif4a3, Eif4b, Eif4ebp1, Eif4g2, Eif5, Eif5a2, Ell, Elp4, Emc4, Emp3, Enho, Enox2, Eny2, Eogt, Epb41l4a,
Eprs1, Eps8l1, Ercc6, Eri3, Esf1, Espnl, Esyt2, Etaa1, Etf1, Etfa, Etfb, Ets1, Ets2, Exoc3l, Exoc4, Ext2, Ezr, Fam120a, Fam174b, Fam20c, Fam229b, Fam234b, Fam32a, Fam53c, Fam78a,
Fam81a, Fam98b, Fasn, Fbln5, Fbxl8, Fbxo33, Fbxo44, Fdps, Fdx1, fh, Fkbp2, Fkbp9, Flii, Flywch1, Fmc1, Fmo1, Fn3k, Fnbp1l, Focad, Foxk1, Foxp1, FTL, Fubp3, Fuom, Fxr2,
Gaa, Gabarapl1, Gadd45gip1, Ganc, Gask1b, Gatad2a, Gatb, Gdpd3, Gfus, Ghitm, Gins3, Gldn, Glmp, Glod4, Glrb, Glrx3, Glrx5, Glt8d1, Glyctk, Gnb5, Gng5, Gng8, Gnpat, Gnpnat1, Gpat4,
Gpm6a, Gpr137b, Gpr158, Gpr161, Grb2, Grtp1, Gss, Gstcd, Gtf2ird1, Gtf3c3, Gtf3c6, Gtpbp8, Guk1, Gulp1, Gxylt1, Gyg1, H1f0, Hadh, Hapln1, Hdgf, Hemk1, Herpud1, Hes1, Hexa, Hgsnat,
Hhipl1, Hint1, Hk1, Hmgcr, Hmgcs1, Hmx2, Hnrnpa2b1, Hnrnpc, Hnrnpdl, Hnrnpm, Hnrnpul1, Hoxa10, Hoxa11, Hpse, Hsp90ab1, Hspa4, Hspa5, Hspa9, Hspd1, Hspe1, Hyou1, Iah1, Idh2, Idh3a, Idua,
Ier5l, IFI27L2, Ift70b, Igfbp4, Igfn1, Il1rap, Ilkap, Impa1, Impa2, Insig1, Insl6, Ints3, Ints6, Itga9, Itgb1, Itgb2, Bri3, Itsn2, Jag1, Josd2, Jpt1, Katnal1, KIAA0930, Kidins220, Kif16b,
Kif1c, Kifbp, Klhl23, Klhl24, Klhl36, Lamc3, Lamp1, Larp4b, Dld, Lgals8, Lgr5, Lin52, Lipa, Lman1, Lpar2, Lpcat3, Lpin3, Lrp10, Lrp11, Lrrc27, Lrrc73, Lrrc8d, Lrrk2, Lsm4, Lss,
Lta4h, Lxn, Ly75, Ly9, Lypla2, Lztr1, Maged1, Man1c1, Man2a1, Manea, Map2k5, Map2k6, Map3k6, Map3k7, Map6, Mapk7, Mapk8ip1, Mapkapk3, Mapre1, Marchf8, Mast2, Mat2a, Mbd3, Mbd6, Mbnl3,
Mboat2, Mcl1, Mcu, Mdh1, Mdh2, Med13l, Med24, Mettl18, Mettl24, Mex3b, Mfsd1, Mgat5, Mgme1, Mia3, Mien1, Mif, Mif4gd, Mindy2, Mipep, Mllt11, Mok, Mpc2, Mphosph9, Mpzl1, Mrpl12,
Mrpl16, Mrpl33, Mrpl36, Mrpl40, Mrpl43, Mrpl52, Mrs2, Msantd3, Mterf2, Mterf4, Mtf2, Mtfr1, Mthfd2, Mtnr1b, Mtss1, Mtss2, Mtx1, Mtx2, Mul1, Mybbp1a, Mydgf, Myl12b, Mynn, Myo18a, Myo1e,
Myo5a, Naa38, Naa60, Nabp1, Naca, Nadk2, Nars1, Nat14, Nck2, Nckap1, Nckap5l, Ncln, Ncoa5, Ndc1, Ndst2, Ndufa10, Ndufa12, Ndufa5, Ndufa7, Ndufaf1, Ndufb11, Ndufb3, Ndufb4, Ndufb6, Ndufb8,
Ndufb9, Ndufv1, Necap2, Nedd1, Nedd4l, Neil1, Nek2, Nfia, Nfkb2, Nfs1, Nfx1, Nipal3, Nit2, Nkap, Nkapd1, Nmral1, Nmt2, Nop10, Npc1, Npc2, Npm1, Nptn, Nptxr, Nrip3, Nrtn,
Nsmaf, Nsun2, Nt5e, Nubpl, Nudcd2, Nudt12, Nudt16l1, Nudt4, Numa1, Nup50, Nupr1, Nutf2, Nxf3, Nxpe4, Oat, Oaz1, Ocel1, Ogdh, Ogfod3, Ogfr, Olfm2, Orai3, Otos, Oxct1, P3h1,
P4hb, Pa2g4, Pafah2, Paip2, Papola, Paqr8, Pard6b, Park7, Parva, Patl1, Patz1, pc, Pcif1, Pcmtd1, Pcmtd2, Pcsk9, Pcyt2, Pdcd7, Pdia6, Pdk2, Pdss1, Pdzd8, Pdzk1ip1, Pebp1, Pex11b,
Pex12, Pex16, Pex5l, Pfdn4, Pfdn5, Pfkl, Pgap3, Pgd, Pgrmc2, Phb1, Phb2, Phgdh, Phldb1, Phldb2, Pigo, Pik3cd, Pink1, Pip4k2b, Pithd1, Pja1, Pla2g15, Pla2g2e, Plcg2, Plp1, Plscr3,
Plxna1, Plxnb2, Pnkd, Pnpla7, Pnpo, Pofut2, Pogk, Pola2, Poli, Polr1d, Polr2m, Polr3h, Pomk, Pomp, Ppard, Ppargc1a, Ppia, Ppic, Ppm1g, Ppm1h, Ppp1r16a, Ppp2ca, Ppp2r3a, Ppp3cc, Ppp3r1,
Pqbp1, Prdx1, Prelid1, Prkab1, Prkag1, Prkar1a, Prkca, Prkci, Prkcz, Prmt1, Procr, Prox1, Prpf40b, Prr18, Prr3, Psma3, Psmb5, Psmc4, Psmd10, Psmd2, Ptbp1, Ptcd1, Ptcd3, Ptdss2, Ptp4a1,
Ptprs, Ptrhd1, Pum2, Purb, Pus1, Qki, Qtgal, R3hcc1, R3hcc1l, Rab14, Rab38, Rab5if, Rab6b, Rab9, Racgap1, Rap1gap, Rasef, Rasgrp3, Rassf3, Rbbp7, Rbm27, Rbpms2, Rbsn, Rcc1, Rccd1,
Rdh5, Rdm1, Renbp, Rer1, Retreg1, Retreg2, Retsat, Rfc4, Rgs10, Rhog, Rhoq, Ring1, Rnasek, Rnf11, Rnf123, Rnf149, Rnf2, Rnf213, Rnf41, Rnft2, Ropn1l, Rorc, Rpgr, Rpl11, Rpl12,
Rpl18, Rpl18a, Rpl19, Rpl23, Rpl27a, Rpl28, Rpl35a, Rpl37a, Rpl38, Rpl39, Rpl4, Rpl41, Rpl5, Rpl8, Rplp1, Rpn1, Rpn2, Rps10, Rps16, Rps2, Rps21, Rps24, Rps25, Rps27a, Rps28,
Rps7, Rps9, Rrp1b, Rwdd2b, S100b, S100pbp, Sae1, Samd12, Samm50, Sars1, Sart3, Sash1, Sbk1, Scamp2, Scamp5, Scap, Scly, Scrn1, Scyl1, Sdcbp, Sde2, Sdha, Sdhd, Sec14l1, Sec14l2,
Sec22c, Sec61a1, Sec61b, Sec61g, Sec62, Selenof, Selenos, Selenot, Sema4b, Septin7, Septin8, Serbp1, Serinc3, Serpinf1, Serpinh1, Setx, Sf3a3, Sgcg, Sgip1, Sgk1, Sgsm2, Sgta, Shb, Shld3, Shmt2,
Sigmar1, Sil1, Sipa1l1, Ski, Slc12a5, Slc19a2, Slc24a5, Slc25a12, Slc25a27, Slc25a3, Slc25a33, Slc25a46, Slc26a7, Slc2a6, Slc35e3, Slc35e4, Slc35f5, Slc36a3, Slc38a2, Slc38a6, Slc38a7, Slc43a2, Slc45a2, Slc68a1, Slc7a5,
Slc7a8, Slirp, Slk, Sltm, Smad5, Smarce1, Smndc1, Smpd1, Smtnl1, Smyd2, Smyd3, Snca, Snip1, Snrpd1, Snx1, Snx12, Snx32, Snx33, Socs6, Sod2, Sort1, Sox6, Sparcl1, Spcs2, Spidr,
Spink8, Spire2, Spns1, Sprtn, Spry1, Spry4, Spryd3, Spryd4, Spsb2, Sptlc2, Sqle, Src, Srp14, Srp72, Srpra, Srprb, Srxn1, Ssu72, St13, St3gal2, St3gal4, St7, Stard3, Stard8, Stat5a,
Stim1, Stk17b, Strn3, Stt3a, Stt3b, Stx16, Sucla2, Suco, Sumo3, Sun1, Surf2, Syk, Synrg, Taco1, Taldo1, Taok1, Tars1, Tasp1, Tax1bp1, Tbccd1, Me1, Tcn2, Tcp1, Tead2, Tead4,
Tecpr1, Tfpi, Tg, Tgm4, Them4, Thoc6, Thrsp, Timm10, Timm44, Tkfc, Tle5, Tm2d3, Tm7sf3, Tm9sf2, Tmc6, Tmed10, Tmed2, Tmem106b, Tmem107, Tmem120b, Tmem127, Tmem147, Tmem184a, Tmem184b, Tmem185b,
Tmem230, Tmem237, Tmem258, Tmem263, Tmem41a, Tmem86a, Tmem87b, Tmx2, Tnfaip1, Tnip1, Tomm7, Top1mt, Tor2a, Tpcn1, Tpd52, Tpgs2, Tprg1l, Tprn, Tra2b, Traf2, Traf3ip2, Traf4, Trappc12, Trh, Trim21,
Trim3, Trim59, Trmt2b, Trpt1, Tsc2, Tsc22d3, Tsen54, Tspan10, Tspan9, Ttc12, Tulp2, Tusc2, Txndc11, U2af1l4, U2af2, Uaca, Uba1, Uba7, Ube2b, Ube2e3, Ube2j1, Ube2z, Ube3b, Ube4a, Uchl1,
Unc50, Unk, Uqcrc2, Usp30, Usp32, Usp47, Vapa, Vasp, Vax2, Vbp1, Vcp, Vdac2, Vegfb, Vkorc1, Vkorc1l1, Vps25, Vps51, Vps53, Vwa8, WASHC2C, Washc5, Wbp2, Wdfy3, Wdr19, Wdr36,
Wdr4, Wdr6, Wdr70, Wdr81, Wdr82, Wee1, Whr1, Xiap, Xpnpep1, Xrcc1, Xrcc6, Yeats4, Yif1a, Yjefn3, Ypel1, Ypel3, Ythdc1, Ywhab, Ywhae, Ywhaq, Ywhaz, Zbtb10, Zbtb25, Zdhhc16, Zfand2b,
Zfand5, Zfp12, Zfp276, Zfp414, Zfp422, Zfp46, Zfp654, Zfta, Zgrf1, Zkscan5, Zmiz2, Zmym1, ZNF236, ZNF282, Zscan22
